Gene set: LJP008 A375 24H-dasatinib-3.33
Species: Homo sapiens
Database: Enrichr library LINCS L1000 Chem Pert
Set type: genes differentially expressed after treatment with a drug or compound
Resource: https://clue.io/

Up-regulated or higher (82):
TMT1A, SPOCK2, NR4A2, PLEKHB1, ALDOA, SULT1A1, TMEM47, CHGB, MVP, ABCA1, ZBTB35, P4HTM, MX2, PRAF2, ME2, ITPRID2, BTBD3, ALDH7A1, WIPI1, SNAP25, CLU, TAF10, COL21A1, IFIT3, XIST,
MXI1, ATP10B, TRIM22, MAGED2, HK2, RFTN1, SSPN, TIMP3, QDPR, S100B, MEIS1, TPP1, WNT5A, IFITM1, LRIG1, RNF128, ERBB3, GSN, TBX2, TENT5A, MOCOS, GBP2, TNS1, IFI27, CEMIP2,
TAC1, FOXO1, CFLAR, ETV1, DMBT1, PHYH, SLC1A4, SELENOP, MMP11, LGALS3BP, GBP1, KCNMA1, C14orf132, LUM, PRDX2, C1RL, SELENBP1, SLC16A6, IFITM2, HLA-DMA, TRIM2, LTBP1, MINDY1, RAMP1, IFI44L,
GPNMB, HLA-DQA1, IRF9, MARCKSL1, AIM2, ISOC1, WDR45

Down-regulated or lower (67):
- EFHD2 (EF-hand domain family member D2)
- CDC42 (cell division cycle 42)
- RRM2 (ribonucleotide reductase regulatory subunit M2)
- HOXA5 (homeobox A5)
- EBNA1BP2 (EBNA1 binding protein 2)
- PROM1 (prominin 1)
- DKK1 (dickkopf Wnt signaling pathway inhibitor 1)
- CILP (cartilage intermediate layer protein)
- SPC25 (SPC25 component of NDC80 kinetochore complex)
- ANXA3 (annexin A3)
- CCN1 (cellular communication network factor 1)
- DPYSL2 (dihydropyrimidinase like 2)
- RAD23B (RAD23 nucleotide excision repair protein B)
- H2AX (H2A.X variant histone)
- VDAC1 (voltage dependent anion channel 1)
- ID1 (inhibitor of DNA binding 1)
- AMIGO2 (adhesion molecule with Ig like domain 2)
- COTL1 (coactosin like F-actin binding protein 1)
- FOSL1 (FOS like 1, AP-1 transcription factor subunit)
- CEP55 (centrosomal protein 55)
- TMSB15A (thymosin beta 15A)
- UGCG (UDP-glucose ceramide glucosyltransferase)
- CAST (calpastatin)
- ZBTB18 (zinc finger and BTB domain containing 18)
- STMN1 (stathmin 1)
- MYBL2 (MYB proto-oncogene like 2)
- DLK1 (delta like non-canonical Notch ligand 1)
- CENPU (centromere protein U)
- MSMB (microseminoprotein beta)
- CCNE2 (cyclin E2)
- PLK1 (polo like kinase 1)
- POLE2 (DNA polymerase epsilon 2, accessory subunit)
- CDC25A (cell division cycle 25A)
- KLK11 (kallikrein related peptidase 11)
- SDC1 (syndecan 1)
- ARG2 (arginase 2)
- TNFRSF21 (TNF receptor superfamily member 21)
- LHX2 (LIM homeobox 2)
- SPINT2 (serine peptidase inhibitor, Kunitz type 2)
- CHST15 (carbohydrate sulfotransferase 15)
- KIF18B (kinesin family member 18B)
- KIF23 (kinesin family member 23)
- CLPX (caseinolytic mitochondrial matrix peptidase chaperone subunit X)
- FCER1A (Fc epsilon receptor Ia)
- BIRC5 (baculoviral IAP repeat containing 5)
- CCNA2 (cyclin A2)
- TFPI2 (tissue factor pathway inhibitor 2)
- TUBB2A (tubulin beta 2A class IIa)
- BLNK (B cell linker)
- FHL1 (four and a half LIM domains 1)
- KIF20A (kinesin family member 20A)
- RND3 (Rho family GTPase 3)
- TFRC (transferrin receptor)
- C7 (complement C7)
- GINS2 (GINS complex subunit 2)
- ARHGAP29 (Rho GTPase activating protein 29)
- GUCY1B1 (guanylate cyclase 1 soluble subunit beta 1)
- TYMS (thymidylate synthetase)
- TACSTD2 (tumor associated calcium signal transducer 2)
- MKI67 (marker of proliferation Ki-67)
- H2BC8 (H2B clustered histone 8)
- ZMYM2 (zinc finger MYM-type containing 2)
- NMU (neuromedin U)
- YKT6 (YKT6 vesicular SNARE protein)
- CXCR4 (C-X-C motif chemokine receptor 4)
- TPBG (trophoblast glycoprotein)
- GRB14 (growth factor receptor bound protein 14)
